# CPD001 MCF7 6H-paclitaxel-10.0

Organism: Homo sapiens
Source: Enrichr library LINCS L1000 Chem Pert
Set type: genes differentially expressed after treatment with a drug or compound
Resource: https://clue.io/

Up-regulated or higher (40):
- ABCC6 (ATP binding cassette subfamily C member 6)
- AGRN (agrin)
- AKT3 (AKT serine/threonine kinase 3)
- AP1M2 (adaptor related protein complex 1 subunit mu 2)
- APEH (acylaminoacyl-peptide hydrolase)
- APMAP (adipocyte plasma membrane associated protein)
- ARHGAP25 (Rho GTPase activating protein 25)
- ARPC2 (actin related protein 2/3 complex subunit 2)
- ARTN (artemin)
- ASCL2 (achaete-scute family bHLH transcription factor 2)
- ASCL3 (achaete-scute family bHLH transcription factor 3)
- ASMT (acetylserotonin O-methyltransferase)
- B3GALT2 (beta-1,3-galactosyltransferase 2)
- CACNA1I (calcium voltage-gated channel subunit alpha1 I)
- CAPRIN2 (caprin family member 2)
- CASP10 (caspase 10)
- CDC14B (cell division cycle 14B)
- CENPS (centromere protein S)
- CLEC4M (C-type lectin domain family 4 member M)
- COCH (cochlin)
- CREB3L1 (cAMP responsive element binding protein 3 like 1)
- CRY2 (cryptochrome circadian regulator 2)
- EPHA7 (EPH receptor A7)
- ERG (ETS transcription factor ERG)
- FERMT2 (FERM domain containing kindlin 2)
- GGA2 (golgi associated, gamma adaptin ear containing, ARF binding protein 2)
- H2AC11 (H2A clustered histone 11)
- HAT1 (histone acetyltransferase 1)
- HLA-DRA (major histocompatibility complex, class II, DR alpha)
- ITGA8 (integrin subunit alpha 8)
- ITPR3 (inositol 1,4,5-trisphosphate receptor type 3)
- LINC00574 (long independently transcribed non-coding RNA 574)
- NTRK2 (neurotrophic receptor tyrosine kinase 2)
- RETREG2 (reticulophagy regulator family member 2)
- TADA3 (transcriptional adaptor 3)
- TMEM230 (transmembrane protein 230)
- UBE3B (ubiquitin protein ligase E3B)
- ZSCAN12 (zinc finger and SCAN domain containing 12)
- ZYX (zyxin)
- ZZEF1 (zinc finger ZZ-type and EF-hand domain containing 1)

Down-regulated or lower (24):
- ACO2 (aconitase 2)
- ADRA1A (adrenoceptor alpha 1A)
- AMN (amnion associated transmembrane protein)
- ARMH3 (armadillo like helical domain containing 3)
- ATN1 (atrophin 1)
- CBX8 (chromobox 8)
- CDKN1A (cyclin dependent kinase inhibitor 1A)
- DBR1 (debranching RNA lariats 1)
- DNAH3 (dynein axonemal heavy chain 3)
- HTR5A (5-hydroxytryptamine receptor 5A)
- IL16 (interleukin 16)
- IL6ST (interleukin 6 cytokine family signal transducer)
- LAMP2 (lysosome associated membrane protein 2)
- LARP1 (La ribonucleoprotein 1, translational regulator)
- MBOAT7 (membrane bound acylglycerophosphatidylinositol O-acyltransferase MBOAT7)
- NR2E3 (nuclear receptor subfamily 2 group E member 3)
- PRPF18 (pre-mRNA processing factor 18)
- PTPN22 (protein tyrosine phosphatase non-receptor type 22)
- SASH3 (SAM and SH3 domain containing 3)
- STK38 (serine/threonine kinase 38)
- TAFAZZIN (tafazzin, phospholipid-lysophospholipid transacylase)
- TEAD4 (TEA domain transcription factor 4)
- TFAP2A (transcription factor AP-2 alpha)
- TXNRD1 (thioredoxin reductase 1)
